Organism: Homo sapiens
Source: Enrichr library LINCS L1000 Chem Pert Consensus Sigs
Set type: genes differentially expressed after treatment with a drug or compound
Resource: https://maayanlab.cloud/sigcom-lincs/#/Download

Up-regulated or higher (250):
ABHD17B, ACAT1, ACOT7, ADD3, ADGRG2, ADH1B, ADH1C, ADH5, ADIRF, AGPS, ALDOB, ANKS1A, ANXA1, ASPH, ATG3, ATP1A2, B4GALT6, BBOX1, BEX1, CA2, CAMK2N1, CASP2, CAST, CAV1, CAV2,
CBFB, CCL21, CCNE2, CD36, CD40, CD93, CDC7, CDCA4, CDKN1B, CFD, CFH, CHN1, CHST15, CHSY1, CLCA4, CLDN10, CLDN8, CLDND1, CLU, CNN3, CNOT4, CPE, CRABP2, CRELD2, CRK,
CSRP2, CXCL12, CXCL13, CXCL14, CYTIP, CYTL1, DAXX, DCTN4, DDX10, DEFB1, DLAT, DLD, DMAC2L, DNM1L, DNTT, EAF2, ECHDC1, ECHDC3, ECPAS, EDN3, EEF1A2, EIF5A, ELK3, ENPP2, ERG,
ERGIC2, ERLIN1, ETS2, EXO1, EXOC5, FABP4, FABP5, FANCI, FERMT2, FGF13, FGFR1, FGFR3, FKBP5, FLT3, FNBP1, FRZB, FSCN1, GATM, GC, GGH, GJA1, GMFG, GNAI1, GOLT1B, GPM6B,
GPR37, GRAMD1C, GREM1, HAT1, HEY1, HILPDA, HPRT1, HSD11B2, HSPA4, HSPD1, ID1, ID3, IDH2, IGF2BP3, ITGA2, ITGA6, ITM2C, JADE3, JCHAIN, JPT1, KIF18A, KLHL2, KLK6, LAGE3, LDB2,
LEFTY1, LMO2, LRRFIP1, LSM5, MAN1A1, MAOB, MARCKS, MCAM, MDK, MKNK2, MMD, MMP3, MOCS2, MPO, MRPL18, MT1X, MXI1, MYBL2, MYLK, MYO1B, MZB1, NDN, NOLC1, NPTX2, NPY1R,
NQO2, NR2F1, NUDT21, NUP85, NUP93, OLFM1, ORC1, PAH, PCK1, PCSK6, PDE4B, PDK4, PDZK1, PFKFB3, PGAM1, PGBD5, PHLDA1, PITPNC1, PLK1, PLPBP, PLVAP, POLR2I, POLR3G, PON2, PPIF,
PPP1R16B, PRKACB, PRKAR2B, PRR4, PSAT1, PSMA7, QRSL1, RBBP4, RBBP8, RBMS1, RBP1, RCAN1, RFC5, RHCG, RIDA, RPA3, RREB1, S100A7, SCGB1D2, SCGB2A1, SCGB2A2, SEC62, SELENOP, SEMA3A, SEMA6A,
SERPINA3, SERPINA5, SFPQ, SGCE, SHC1, SHQ1, SLC26A3, SLC30A1, SMAD3, SNAP25, SORBS1, SPARCL1, SPC25, SPINK1, SPP1, SRM, STK10, STN1, STOM, STXBP2, SYNM, SYT1, TAC1, TAF9B, TBL1XR1,
TCP1, TF, TFDP1, TFPI, TGFBR2, THY1, TMT1A, TNNT1, TSPAN13, TSPAN5, TSPAN7, TXNL4A, UBE2C, UBE2E3, UBE2J1, USP46, VDAC1, VWF, WDR76, WNK1, XPO7, XRCC5, YWHAE, ZNF165, ZNF281

Down-regulated or lower (247):
TPD52L1 GLS IGSF6 HLA-DQA1 IL32 TLR4 COL9A2 GATA6 MLPH SLC46A3 PXDC1 FAP ALDH2 ITGB2 TXNRD1 FCER1G NOX4 PPM1H ZMAT3 ZNF91 ZNF266 SLC7A5 RGS2 ZNF432 FPR1
TMEM158 TUFT1 IKBKE TRIB2 EPHB6 LRP1 IDO1 HSD17B11 SRC RNF19B KDELR3 NQO1 CST3 GPNMB RPRD2 CLDN4 HNMT TXNDC9 OAT FGR ABCA1 CD9 GALC NKX2-1 CCR5
QPCT TMSB15A S100A11 VASP CLIC3 SLC25A4 TPCN1 HMOX1 DTX4 RAB32 HOPX COL6A3 DSP FOSB PGC PHACTR2 NEU1 PERP RNF167 PDE4DIP EFEMP1 NUPR1 GPR183 TGFBI TM7SF2
TG NFATC3 ALDH3A2 EXT1 TAGLN2 DDAH1 RNPEP FOXE1 DEGS1 SORBS2 HLA-B CHST2 APMAP CITED2 RALGPS1 LGR5 AP1S2 SFTPA2 AP1M2 PHLDA2 JUNB ENC1 KANK1 KRT7 NKX3-1
MAOA TRIM44 CDH17 SELENBP1 LRRC15 NOTCH2 LRP10 MAGED1 EFNB2 CHI3L1 DAPK1 PAPSS2 TXNIP STK26 ABCC3 ELF3 AK1 KCTD5 CCNB1IP1 CYP1B1 ATP8A1 FAM193B APOC1 LSR ERP29
RBCK1 ATP2C2 DUSP5 DEPTOR TNFSF4 SNCA SULF1 CENPE ANOS1 LTA4H GSDME UBL3 SRGAP3 TGM2 SLC2A6 CDH2 MYCL TENM4 PPFIBP2 CTSH KRT18 DHRS7 PTPRM PBXIP1 RGS16
MYO6 MSRB2 CXCL11 SYNE1 MX1 MYOF SLC12A8 STAP2 SPIB LTBP2 MARCKSL1 CX3CR1 TFF3 BASP1 GABBR1 PNMA2 DYNC1LI2 LCK PMP22 TACC2 CD55 MS4A6A CLDN3 DDIT4 SLC7A7
ALOX5AP PAEP GRAMD4 NAV2 DNAJB2 LDOC1 GSTA4 VEGFA SHROOM2 ENPP1 ARAP1 NMT2 ACOT9 CTSD AGR2 FBP1 LBH IRF9 APLP2 CD3D RIN2 LOX ASAP3 GSTT1 SOAT1
LAMP3 APBB2 ANKRD10 ACADVL IFI44L MNDA OLR1 BPIFA1 GPX2 SEC24D RAB6A SIDT2 CD2 IGFBP1 COMP TENM1 DCT CAPG ST3GAL5 TSPO RRBP1 PHYH CD84 HTRA1 SLC34A2
PFKL PLOD2 MRPS2 KAT2B ADARB1 GADD45A AMIGO2 CYBB IL2RB MFAP5 COL11A1 DUSP2 BTG1 PGGHG PLAC8 SGK1 RAB15 CLEC7A GTPBP8 GRN SPOCK1 INPPL1

Set: Diethylcarbamazine
